Gene list: methapyrilene-4990
Species: Homo sapiens
Database: Harmonizome dataset CMAP Signatures of Differentially Expressed Genes for Small Molecules
Set type: small molecule perturbation
Association: gene-small molecule associations by differential expression of gene following small molecule perturbation
Measurement: gene expression by microarray

Increased expression (99):
- ADRA1D (adrenoceptor alpha 1D)
- AFDN (afadin, adherens junction formation factor)
- APC (APC regulator of Wnt signaling pathway)
- APOE (apolipoprotein E)
- BLVRA (biliverdin reductase A)
- CACNA1I (calcium voltage-gated channel subunit alpha1 I)
- CACNB1 (calcium voltage-gated channel auxiliary subunit beta 1)
- CALD1 (caldesmon 1)
- CCDC71 (coiled-coil domain containing 71)
- CCL18 (C-C motif chemokine ligand 18)
- CD74 (CD74 molecule)
- CHRNA6 (cholinergic receptor nicotinic alpha 6 subunit)
- CLCN7 (Cl-/H+ antiporter 7)
- CLEC11A (C-type lectin domain containing 11A)
- CLTA (clathrin light chain A)
- CNKSR2 (connector enhancer of kinase suppressor of Ras 2)
- COL6A1 (collagen type VI alpha 1 chain)
- CTSZ (cathepsin Z)
- CYP2A6 (cytochrome P450 family 2 subfamily A member 6)
- CYP39A1 (cytochrome P450 family 39 subfamily A member 1)
- CYP3A5 (cytochrome P450 family 3 subfamily A member 5)
- DDX3X (DEAD-box helicase 3 X-linked)
- DIMT1 (DIM1 rRNA methyltransferase and ribosome maturation factor)
- DNAI7 (dynein axonemal intermediate chain 7)
- DOP1B (DOP1 leucine zipper like protein B)
- EPB41L4B (erythrocyte membrane protein band 4.1 like 4B)
- EPM2A (EPM2A glucan phosphatase, laforin)
- ERO1B (endoplasmic reticulum oxidoreductase 1 beta)
- FLJ11292
- FOSL2 (FOS like 2, AP-1 transcription factor subunit)
- FSCN1 (fascin actin-bundling protein 1)
- GJA8 (gap junction protein alpha 8)
- GNAT2 (G protein subunit alpha transducin 2)
- GRPR (gastrin releasing peptide receptor)
- GUCY1A2 (guanylate cyclase 1 soluble subunit alpha 2)
- HAMP (hepcidin antimicrobial peptide)
- HIVEP3 (HIVEP zinc finger 3)
- HLA-DQB1 (major histocompatibility complex, class II, DQ beta 1)
- IFI35 (interferon induced protein 35)
- IL1RAPL2 (interleukin 1 receptor accessory protein like 2)
- IL24 (interleukin 24)
- INTS15 (integrator complex subunit 15)
- IRF4 (interferon regulatory factor 4)
- KCND3 (potassium voltage-gated channel subfamily D member 3)
- LAMA2 (laminin subunit alpha 2)
- LAMC2 (laminin subunit gamma 2)
- LIME1 (Lck interacting transmembrane adaptor 1)
- LINC01587 (long independently transcribed non-coding RNA 1587)
- MAP2K7 (mitogen-activated protein kinase kinase 7)
- MAPK7 (mitogen-activated protein kinase 7)
- MAST3 (microtubule associated serine/threonine kinase 3)
- MBD2 (methyl-CpG binding domain protein 2)
- MBNL2 (muscleblind like splicing regulator 2)
- MTSS2 (MTSS I-BAR domain containing 2)
- MUC3A (mucin 3A, cell surface associated)
- MXD4 (MAX dimerization protein 4)
- MYO1F (myosin IF)
- MYO7A (myosin VIIA)
- NDUFAF5 (NADH:ubiquinone oxidoreductase complex assembly factor 5)
- NEB (nebulin)
- NHLH2 (nescient helix-loop-helix 2)
- NOD2 (nucleotide binding oligomerization domain containing 2)
- NOL10 (nucleolar protein 10)
- NR2F1 (nuclear receptor subfamily 2 group F member 1)
- OCA2 (OCA2 melanosomal transmembrane protein)
- OR2F1 (olfactory receptor family 2 subfamily F member 1)
- PAX5 (paired box 5)
- PDE12 (phosphodiesterase 12)
- PEX5L (peroxisomal biogenesis factor 5 like)
- PILRA (paired immunoglobin like type 2 receptor alpha)
- PKD1L1-AS1 (PKD1L1 antisense RNA 1)
- PLCB1 (phospholipase C beta 1)
- POU1F1 (POU class 1 homeobox 1)
- PRB1 (proline rich protein BstNI subfamily 1)
- PVT1 (Pvt1 oncogene)
- RHPN1-AS1 (RHPN1 antisense RNA 1)
- RNF126P1 (ring finger protein 126 pseudogene 1)
- RPA4 (replication protein A4)
- RPS6KA2 (ribosomal protein S6 kinase A2)
- RUNX1 (RUNX family transcription factor 1)
- SCLY (selenocysteine lyase)
- SETBP1 (SET binding protein 1)
- SLC67A1-AS (SLC67A1 antisense RNA)
- SNRPN (small nuclear ribonucleoprotein polypeptide N)
- SPTLC3 (serine palmitoyltransferase long chain base subunit 3)
- SRCAP (Snf2 related CREBBP activator protein)
- STAB2 (stabilin 2)
- TAGLN3 (transgelin 3)
- TBXA2R (thromboxane A2 receptor)
- TCF3 (transcription factor 3)
- TCL6 (T cell leukemia/lymphoma 6)
- THBS1 (thrombospondin 1)
- TMEM158 (transmembrane protein 158)
- TRAIP (TRAF interacting protein)
- TRD (T cell receptor delta locus)
- TRMT9B (tRNA methyltransferase 9B (putative))
- UROD (uroporphyrinogen decarboxylase)
- VAC14 (VAC14 component of PIKFYVE complex)
- ZNF204P (zinc finger protein 204, pseudogene)

Decreased expression (98):
ABHD17B ACADSB ADM ALG12 AMDHD2 ANKRD28 C1QTNF3 CASP3 CBL CDK3 CENPT CHPF CHRM3 CIDEC CLCF1 CLDN1 CLDN3 CLDN4 COPS7B CPTP CWF19L1 DNAJC17 DUSP5 ENO2 EPPK1
FAAP100 FANCE FOXRED2 FRS2 GLI3 GNL3LP1 GSTCD HLA-J HSD17B8 HSPA2 HSPBP1 HYAL2 IDI2-AS1 IKZF5 IPO8 LAMB2 LHX6 LRFN3 LRP5 LRRC61 LYPLA2P1 MAD1L1 MAP7D1 MAPK12 MBTPS2
MT1HL1 NCSTN NECAP2 NINL NPIPB3 P2RX4 PACS1 PCDHB3 PDLIM2 PGP PHGDH PIK3R2 PIM2 PLA2G4C PLCG2 PLD3 POLR1HASP POMT2 POU2F1 PRODH PTGES2 QTRT1 RAB3IL1 RAB5B RNF122
RNF126 RNF170 RPH3AL S100A4 SERPINH1 SLC4A2 SMTN SND1-IT1 SUPT3H SYBU TAP1 TFAP4 TMPRSS3 TRMU TTC33 TUBA3D TXLNG ULBP2 USB1 USP19 ZNF324 ZNF668 ZNF862
